Organism: Rattus norvegicus
Source: Enrichr library DrugMatrix
Set type: genes differentially expressed in rat or human cells and tissues after a compound
Resource: https://ntp.niehs.nih.gov/drugmatrix/

Up-regulated or higher (290):
Abhd14b, Abi1, Acox1, Acsm2, Acss2, Adh1c, Adipor2, Adora3, Agpat1, Agxt2, Akr7a3, Anp32e, Anpep, Ap2m1, Apcs, Apoe, Araf, Arhgef7, Arid2, Aspg, Atg101, Atp5mc2, Atp5mc3, Atp5pb, Avpr2,
Baat, Bach1, Banf1, Bcr, Bmpr2, Brd2, Bri3, Btbd2, C1qbp, C1qc, Casr, Ccng1, Cd47, Cd63, Cdc42, Cdip1, Cdo1, Ces1c, Cfl1, Chd1l, Chd3, Ciapin1, Cideb, Cisd1, Cisd3,
Clp1, Cmbl, Cndp1, Coa5, Col4a5, Cops9, Copz1, Cox5a, Cp, Cpd, Cpeb4, Cpne3, Cpt1a, Crb3, Crtap, Csde1, Cstb, Ctdsp1, Cth, Ctsl, Cul3, Cxcl12, Cyp4a8, Dao, Dapk1,
Dcn, Ddc, Ddx6, Degs1, Dlat, Dlc1, Dus1l, Dusp2, Dync1li2, Dynll1, Ednrb, Emc3, Enpep, Eps8, Etnk1, Fbln5, Fcgrt, Fkbp5, Fmnl1, Fmo1, Ftcd, Furin, Galnt2, Gatm, Gclc,
Ggh, Ghdc, Glb1, Gldc, Glod5, Glul, Gnb1, Gnmt, Golga7, Grhpr, Grn, Gss, Gsta2, Gsta3, Gstt3, Hacl1, Hadh, Hao2, Herpud1, Hmga2, Hrg, Hspa8, Hspb6, Id1, Idh3g,
Igfbp3, Igsf11, Inhbe, Ipmk, Irak1, Isg20l1, Itm2c, Itpa, Itprid2, Jade1, Kansl2, Kcna2, Klc4, Klf9, Pnp, Kti12, Lamp1, Lamtor1, Ldha, Lmcd1, LOC302085, Lrp2, Lrpprc, Ltbp4, Lypla2,
Maf, Mag, Mcrip2, Mdh2, Med1, Mgll, Mgst1, Mmp2, Mpp1, Mrpl15, Msrb1, Mtarc2, Nat8f3, Ndel1, Ndufa10l1, Ndufa3, Ndufb8, Ndufs7, Nedd4, Nherf1, Nipsnap1, Nme3, Nptxr, Ntmt1, Palm2akap2,
Papss1, Pbld1, Pcca, Pccb, Pecr, Pef1, Per1, Pgap6, Plac8, Plpp3, Popdc2, Ppp1cc, Ppp1r1b, Ppp2r1b, Ppp3ca, Prdx1, Prdx2, Prodh2, Psma2, Psma6, Psmd11, Psmd2, Psme1, Pts, Puf60,
Pyroxd2, Qki, Qprt, Rabl6, Rac1, Rai14, Rap1gap, Rarres2, Rbms3, Rdh16, Rexo4, RGD1561181, RGD1564906, RGD1565157, Rin2, Rnf5, Rnls, Rps10, Rps11, Rps17, Rps3a, Rraga, Rrp7a, Rtl8a, S100b,
Sar1b, Sat2, Scn4a, Serp1, Sert1, Sgta, Shmt2, Slc17a5, Slc22a18, Slc25a3, Slc25a30, Slc25a45, Slc29a3, Slc4a4, Slc6a18, Slc7a7, Slco1a8, Smagp, Smndc1, Smpd1, Sod1, Spats2, Spcs3, Spns1, Spp2,
Sptbn1, Src, Stradb, Sub1, Dst, Sumo3, Supt16h, Sypl1, Tacr1, Tceal9, Thada, Thnsl2, Timm23, Tmed10, Tmem134, Tmem205, Tmem252, Tmem51, Tmlhe, Tns1, Tob2, Tpt1, Tsc22d1, Tsc22d4, Txnip,
Ugdh, UGT1A6, Uqcrc2, Usp2, Usp3, Utp3, Vps25, Vps29, Wbp2, Wdfy1, Xylb, Ypel3, Zbtb7a, Zfp354a, Zfp36

Down-regulated or lower (310):
Akr1a1, Mrps35, Hmgb1, Aldh6a1, Ptger3, LOC690109, Stmn1, Fads1, Aspa, Chchd3, Actr10, Tgm2, Cyb5a, Atp5f1d, Ankrd13c, Kdelr1, Tnfsf12, Uba2, Micos10, Akr1b1, Trir, Canx, Sc5d, Dio1, Pllp,
Pitrm1, Uap1l1, Sec11a, Cotl1, Nek9, Sptlc1, Hexa, Atp1b1, Calml4, Mtmr6, Snw1, Atp5f1a, Swi5, L3hypdh, Spp1, Ppp2cb, Adss2, Hprt1, Acaa2, Nme2, Acadl, Fxyd2, Nid2, Cdhr5, Plau,
Kiaa1191, Diaph1, Ndrg1, Plpbp, Hnrnpk, Unc5a, Sparc, Hspa4, Psma1, Ybx3, Smad5, Zfand6, Pls3, Perp, Snrpb, Rack1, Acaa1b, Cmtr1, Rps15, Tatdn2, Nnt, Rpl32, Etfb, Ndufb10, Sod2,
Calm3, Yaf2, Atp6ap2, Tmt1a, Ldhal1, Txn1, Ndufb5, Acads, Lage3, Adi1, Ethe1, Cops2, Fahd2a, Tcp1, Tagln, Dpp4, Acsl3, Gal, Uqcrh, Fzd5, Babam2, Camk2n1, Pdrg1, Kank1, Chmp5,
Sorbs1, Gdi2, Echdc1, Arf4, Gstp1, Tagln2, Hsd11b2, Retsat, Mrpl11, Nptn, Lrpap1, Grpel1, Hspa5, Zfp36l1, Zfp638, Csrp1, Ubqln1, Chpt1, Nrep, Egf, Guk1, Itgb1, Rab29, Cox7b, Cd74,
Rida, Ptpn11, Ninj1, Pgrmc1, Psmc2, Psme2, Tsen15, Pxmp2, Bsg, Tubb5, Cand1, Cryab, Map4k3, Rpl12, Bckdhb, Ctsh, Ibsp, Bag1, Rbp1, Tgoln2, Gars1, Mfn2, Plpp2, Snrnp27, Slc22a12,
Slc22a1, Rfk, Hsf1, Tmem14c, Rps19, Rpsa, Acsl4, Mrfap1, Vdac2, Nfe2l2, Clta, Rbm39, Echdc2, Tomm20, Ranbp1, Tpm2, Odc1, Cib1, Calb1, Arpc1a, LOC100125365, Slc7a12, Pgk1, Npm1, Cryz,
Haao, Chrna1, Prph, Eif4e, Comt, Dnaja2, Osgin1, Rhoa, Gabarap, Umod, C13h1orf116, Klc1, Hibadh, Srsf5, Sephs2, Tfrc, Rps20, Mrpl41, Cdh1, Dhrs1, Slc25a10, Rbis, Fos, Arl6ip5, Tff3,
Rpl29, Srsf11, Pklr, Mat2b, Psmb3, Cs, Mrpl9, Atp6v1a, Btf3, Ankrd10, Bend5, Ezr, Cdipt, Gclm, Ehhadh, Plcg1, Stx7, Selenof, Krcc1, Tspan3, Ndufv2, Rps8, Taldo1, Slc37a4, Samm50,
Tep1, Arl2bp, Eef2, Slc19a1, Plbd2, Lyz2, Cxxc5, Wls, Cltc, Sdcbp, Ube2b, Ugp2, Msh2, Pdia3, Cycs, Fth1, Tmpo, Mpc1, Ybx1, G6pc1, Txndc15, Rpl39, Dusp3, S100a4, Rps6,
Mapk8ip1, G3bp2, Nudt4, Ammecr1l, Sec31a, Pfdn5, Mrps33, Ndufa5, Acat1, Ran, Dusp7, Defb1, Cltrn, Cbs, Selenop, Rab17, Rpl6, Dhrs11, Sephs1, Zeb1, Gpx3, Galnt11, Cela1, Gamt, Hnrnpf,
Rpl10, Tmem150a, Sostdc1, Nlrp6, Tmem183a, Atp5mc1, Lgalsl, Srrm2, Sdf4, Arf5, Hspe1, LOC685548, Acy1, Wsb2, Rpl23, Rpl10a, Rab11a, Atp5f1c, Msmo1, Pah, Nr0b2, Igfbp5, Dstn, Dram2, Rnasek,
Pkp4, Pck1, Pebp1, Aadat, Slc3a1, Cyp2e1, Faap24, Nedd4l, Ivns1abp, Pon2

Set: NN'-Diphenyl-P-Phenylenediamine-1000 mg/kg in CMC-Rat-Kidney-1d
